Gene list: Aspirin_Hs 766T
Species: Homo sapiens
Database: Harmonizome dataset Tahoe Therapeutics Tahoe 100M Perturbation Atlas
Description: Aspirin perturbation in Hs 766T cell line (Tahoe Therapeutics)
Set type: drug perturbation
Association: gene-drug perturbation associations by differential expression of gene following drug perturbation
Measurement: gene expression by RNA-seq

Increased expression (100):
- CEMIP (cell migration inducing hyaluronidase 1)
- SMAD3 (SMAD family member 3)
- FOXO1 (forkhead box O1)
- PALM2AKAP2 (PALM2 and AKAP2 fusion)
- BCL2L1 (BCL2 like 1)
- OSMR (oncostatin M receptor)
- DOCK5 (dedicator of cytokinesis 5)
- RIN2 (Ras and Rab interactor 2)
- TRIO (trio Rho guanine nucleotide exchange factor)
- PHLDB2 (pleckstrin homology like domain family B member 2)
- PLEC (plectin)
- MYOF (myoferlin)
- NEK7 (NIMA related kinase 7)
- NAV2 (neuron navigator 2)
- PRELID2 (PRELI domain containing 2)
- FNDC3B (fibronectin type III domain containing 3B)
- MEF2A (myocyte enhancer factor 2A)
- FLNB (filamin B)
- RICTOR (RPTOR independent companion of MTOR complex 2)
- CAPRIN2 (caprin family member 2)
- SEPTIN9 (septin 9)
- MTSS1 (MTSS I-BAR domain containing 1)
- BCAR3 (BCAR3 adaptor protein, NSP family member)
- KIAA1217 (KIAA1217)
- MSN (moesin)
- MBNL1 (muscleblind like splicing regulator 1)
- GRB10 (growth factor receptor bound protein 10)
- PICALM (phosphatidylinositol binding clathrin assembly protein)
- KIF16B (kinesin family member 16B)
- NRIP1 (nuclear receptor interacting protein 1)
- NRG1 (neuregulin 1)
- KLF7 (KLF transcription factor 7)
- AOPEP (aminopeptidase O (putative))
- VCL (vinculin)
- HIVEP2 (HIVEP zinc finger 2)
- ITGA2 (integrin subunit alpha 2)
- ARHGAP23 (Rho GTPase activating protein 23)
- SLC45A4 (solute carrier family 45 member 4)
- LAMC1 (laminin subunit gamma 1)
- ITGA3 (integrin subunit alpha 3)
- MAP4K4 (mitogen-activated protein kinase kinase kinase kinase 4)
- KDM7A (lysine demethylase 7A)
- ANKRD28 (ankyrin repeat domain 28)
- DDAH1 (dimethylarginine dimethylaminohydrolase 1)
- ST3GAL6 (ST3 beta-galactoside alpha-2,3-sialyltransferase 6)
- BMAL2 (basic helix-loop-helix ARNT like 2)
- LUZP1 (leucine zipper protein 1)
- METTL15 (methyltransferase 15, mitochondrial 12S rRNA N4-cytidine)
- CAMK2D (calcium/calmodulin dependent protein kinase II delta)
- DCBLD2 (discoidin, CUB and LCCL domain containing 2)
- MYH9 (myosin heavy chain 9)
- CRIM1 (cysteine rich transmembrane BMP regulator 1)
- CD59 (CD59 molecule (CD59 blood group))
- ARHGAP21 (Rho GTPase activating protein 21)
- SOX13 (SRY-box transcription factor 13)
- AHNAK (AHNAK nucleoprotein)
- SMYD3 (SET and MYND domain containing 3)
- GPRC5A (G protein-coupled receptor class C group 5 member A)
- NCEH1 (neutral cholesterol ester hydrolase 1)
- CUL4B (cullin 4B)
- KDM6A (lysine demethylase 6A)
- OGT (O-linked N-acetylglucosamine (GlcNAc) transferase)
- ARHGAP29 (Rho GTPase activating protein 29)
- TBC1D8 (TBC1 domain family member 8)
- NR3C1 (nuclear receptor subfamily 3 group C member 1)
- CTNND1 (catenin delta 1)
- LNPEP (leucyl and cystinyl aminopeptidase)
- FNIP1 (folliculin interacting protein 1)
- AMOTL1 (angiomotin like 1)
- PTPN13 (protein tyrosine phosphatase non-receptor type 13)
- JAG1 (jagged canonical Notch ligand 1)
- HSD17B2 (hydroxysteroid 17-beta dehydrogenase 2)
- FRMD5 (FERM domain containing 5)
- DDX60L (DExD/H-box 60 like)
- MACF1 (microtubule actin crosslinking factor 1)
- ANKH (ANKH inorganic pyrophosphate transport regulator)
- ANO6 (anoctamin 6)
- NCOA3 (nuclear receptor coactivator 3)
- ETS1 (ETS proto-oncogene 1, transcription factor)
- PODXL (podocalyxin like)
- CDKN2A (cyclin dependent kinase inhibitor 2A)
- RRAS2 (RAS related 2)
- AFAP1 (actin filament associated protein 1)
- DOCK4 (dedicator of cytokinesis 4)
- VPS13B (vacuolar protein sorting 13 homolog B)
- NECTIN1 (nectin cell adhesion molecule 1)
- SH3PXD2A (SH3 and PX domains 2A)
- BRWD3 (bromodomain and WD repeat domain containing 3)
- NDE1 (nudE neurodevelopment protein 1)
- PRKCH (protein kinase C eta)
- RERE (arginine-glutamic acid dipeptide repeats)
- EXT1 (exostosin glycosyltransferase 1)
- RAD51B (RAD51 paralog B)
- NLRP1 (NLR family pyrin domain containing 1)
- HIVEP3 (HIVEP zinc finger 3)
- PCCA (propionyl-CoA carboxylase subunit alpha)
- LAMA5 (laminin subunit alpha 5)
- FOXP1 (forkhead box P1)
- NTSR1 (neurotensin receptor 1)
- ASAP2 (ArfGAP with SH3 domain, ankyrin repeat and PH domain 2)

Decreased expression (100):
- TIMP3 (TIMP metallopeptidase inhibitor 3)
- PTMA (prothymosin alpha)
- GAPDH (glyceraldehyde-3-phosphate dehydrogenase)
- CD55 (CD55 molecule (Cromer blood group))
- B2M (beta-2-microglobulin)
- TPT1 (tumor protein, translationally-controlled 1)
- TMSB10 (thymosin beta 10)
- ENO1 (enolase 1)
- RPS6 (ribosomal protein S6)
- LDHA (lactate dehydrogenase A)
- ANXA1 (annexin A1)
- TMSB4X (thymosin beta 4 X-linked)
- NDRG1 (N-myc downstream regulated 1)
- RPS8 (ribosomal protein S8)
- HSP90B1 (heat shock protein 90 beta family member 1)
- S100A10 (S100 calcium binding protein A10)
- MT2A (metallothionein 2A)
- LMNA (lamin A/C)
- HSP90AB1 (heat shock protein 90 alpha family class B member 1)
- HSPA5 (heat shock protein family A (Hsp70) member 5)
- HLA-B (major histocompatibility complex, class I, B)
- POTEF (POTE ankyrin domain family member F)
- RPS3 (ribosomal protein S3)
- RPLP1 (ribosomal protein lateral stalk subunit P1)
- RPLP2 (ribosomal protein lateral stalk subunit P2)
- ATP1B1 (ATPase Na+/K+ transporting subunit beta 1)
- KRT17 (keratin 17)
- RPS21 (ribosomal protein S21)
- IFITM3 (interferon induced transmembrane protein 3)
- STC1 (stanniocalcin 1)
- ARL6IP1 (ARL6 interacting reticulophagy regulator 1)
- RPL37 (ribosomal protein L37)
- PGK1 (phosphoglycerate kinase 1)
- RPS19 (ribosomal protein S19)
- LOC112694756 (uncharaterized LOC112694756)
- EZR (ezrin)
- FTL (ferritin light chain)
- CAV1 (caveolin 1)
- RPL12 (ribosomal protein L12)
- IGF2 (insulin like growth factor 2)
- RPL11 (ribosomal protein L11)
- GNAS (GNAS complex locus)
- RPS13 (ribosomal protein S13)
- SQSTM1 (sequestosome 1)
- FTH1 (ferritin heavy chain 1)
- RPL37A (ribosomal protein L37a)
- RPS24 (ribosomal protein S24)
- IFITM1 (interferon induced transmembrane protein 1)
- MARCKS (myristoylated alanine rich protein kinase C substrate)
- CLU (clusterin)
- RPL8 (ribosomal protein L8)
- RPS25 (ribosomal protein S25)
- SQLE (squalene epoxidase)
- HLA-E (major histocompatibility complex, class I, E)
- S100A6 (S100 calcium binding protein A6)
- SCD (stearoyl-CoA desaturase)
- EIF1 (eukaryotic translation initiation factor 1)
- RPS12 (ribosomal protein S12)
- RPS27A (ribosomal protein S27a)
- RPL27A (ribosomal protein L27a)
- S100A2 (S100 calcium binding protein A2)
- ANXA2 (annexin A2)
- S100A11 (S100 calcium binding protein A11)
- YWHAB (tyrosine 3-monooxygenase/tryptophan 5-monooxygenase activation protein beta)
- HSP90AA1 (heat shock protein 90 alpha family class A member 1)
- EIF2S2 (eukaryotic translation initiation factor 2 subunit beta)
- EMP1 (epithelial membrane protein 1)
- ALCAM (activated leukocyte cell adhesion molecule)
- RPL7A (ribosomal protein L7a)
- PRRC2C (proline rich coiled-coil 2C)
- DSTN (destrin, actin depolymerizing factor)
- CANX (calnexin)
- RPLP0 (ribosomal protein lateral stalk subunit P0)
- RPL36 (ribosomal protein L36)
- VDAC1 (voltage dependent anion channel 1)
- RPL26 (ribosomal protein L26)
- RPL5 (ribosomal protein L5)
- NAP1L1 (nucleosome assembly protein 1 like 1)
- PPDPF (pancreatic progenitor cell differentiation and proliferation factor)
- RPL23 (ribosomal protein L23)
- RPL19 (ribosomal protein L19)
- EEF2 (eukaryotic translation elongation factor 2)
- HLA-A (major histocompatibility complex, class I, A)
- RPS27 (ribosomal protein S27)
- RPL35A (ribosomal protein L35a)
- RPL34 (ribosomal protein L34)
- UBC (ubiquitin C)
- DUSP6 (dual specificity phosphatase 6)
- NUCKS1 (nuclear casein kinase and cyclin dependent kinase substrate 1)
- SH3BGRL3 (SH3 domain binding glutamate rich protein like 3)
- CALR (calreticulin)
- PSMA7 (proteasome 20S subunit alpha 7)
- RACK1 (receptor for activated C kinase 1)
- CAVIN1 (caveolae associated protein 1)
- RPL31 (ribosomal protein L31)
- YBX1 (Y-box binding protein 1)
- TAGLN2 (transgelin 2)
- RPL30 (ribosomal protein L30)
- ZMYND8 (zinc finger MYND-type containing 8)
- RPL36A (ribosomal protein L36a)
